arecoline-5423
Homo sapiens, Harmonizome dataset CMAP Signatures of Differentially Expressed Genes for Small Molecules

Set type: small molecule perturbation
Association: gene-small molecule associations by differential expression of gene following small molecule perturbation
Measurement: gene expression by microarray

Increased expression (96):
ABCA7, ABCC3, ABL2, ACTG2, ADCY2, AHSG, ALS2CL, AP2A2, ARIH2, ARTN, ASPSCR1, BMP15, BMP5, BUB1, CBFA2T2, CD80, CDC42BPA, CFHR2, CLMN, CREBZF, DHX34, DNALI1, DOCK10, DOCK6, ECE1,
EMP3, FECH, FHL1, FLRT2, FSTL3, GCNT4, GM2A, GPNMB, GPR137, GPR21, GPR6, GRM7, GSPT2, H2BC14, HDAC7, HERC5, HIPK3, ICOSLG, IFNA14, ITPR2, LBP, LINC03124, LLPH, LRRN3, LYZL6,
MARK2, MEF2D, MYO1B, NFKBIB, NT5M, NUDT7, OSBPL3, PARVA, PAX8, PCSK6, PDE1C, PDZK1IP1, PFKFB2, PIGC, PLA2G6, PLCB3, POFUT1, POU4F1, R3HDM1, RAB36, RASSF2, RNF122, SAMSN1, SH3BP2, SLC2A9,
SLC7A2, SLC7A8, SOCS7, SUMO1, TAP2, TCEAL2, TCL6, TJAP1, TNPO2, TRIM29, TSC22D4, UPB1, URB1, VAMP5, WDFY3, ZFP64, ZFYVE9, ZNF235, ZNF280A, ZNF324, ZSWIM1

Decreased expression (98):
A4GALT, ACP2, AKR1B10, ALPK1, ANP32A-IT1, BBC3, BLNK, C1QTNF3, CAMK1, CBX8, CCDC47, CD79B, CES3, CHM, CLCN6, COPZ2, CORO2A, CRIP1, CYP4F11, DNAJC3, DUSP13B, EDC4, ELOA2, ENTPD5, ERN2,
FAM204A, FKBP10, GAS2, GCNT2, GNG4, GRB7, GTF3C5, H1-3, HIRA, HOXC11, HSD17B11, IFI35, IFI6, INKA2, ITGA2, ITGA3, KCNK15, KIF5C, KLF3, LAMP3, LHPP, LINC00339, LMNB1, MTHFD2L, NAA80,
NFKBIL1, NME5, NPFFR1, NPIPB15, NPIPB3, NPM3, NUDT13, ODAD2, OR7E156P, OSMR, PCDHA6, PCDHGB5, PER3, PIP5K1A, PRR4, PTPRU, RAB3D, RNF121, RPAP1, RSPH14, S100A9, SAYSD1, SERPINE2, SLC20A2, SPACA9,
SRD5A3, STK16, STX1A, TAOK1, TBX19, TGFBR3, TM6SF1, TMEM209, TMEM212, TRPC5, TRPV1, TUT1, USB1, WFDC2, XYLT2, ZNF16, ZNF205, ZNF254, ZNF606, ZNF639, ZNF747, ZNF862, ZSCAN31
